# CYP27B1

Organism: Homo sapiens
Source: Enrichr library LINCS L1000 CRISPR KO Consensus Sigs
Set type: genes differentially expressed after knockdown, knockout, mutation or overexpression of the named gene
Resource: https://maayanlab.cloud/sigcom-lincs/#/Download

Up-regulated or higher (245):
ABHD10, ACAT2, AK4, AKAP7, AKR7A2, AKR7A3, ALDOC, AMD1, ANPEP, APIP, ARL3, ARL6IP1, ARPC5, ASF1A, ASF1B, ASH2L, ASNSD1, ASPM, ATF1, ATRAID, AURKA, B4GAT1, BARD1, BIRC5, C7,
CBR3, CCNA2, CCNB2, CCNF, CD2, CD200, CD300A, CD48, CDC20, CDC42, CDC45, CDC7, CDCA3, CDCA4, CDK1, CDKN2C, CDKN3, CENPX, CETN2, CGRRF1, CHEK2, CMC2, COMMD10, COMMD8, COPS4,
COQ2, CPVL, DBF4, DCK, DCXR, DEK, DEPDC1, DIRAS3, DLGAP5, DPYD, DUT, EAPP, ECI2, EIF1AY, ELOVL6, ENO2, ESD, FAIM, FBXO5, FGFR3, FKBP1B, FKBP5, GCA, GCHFR, GEMIN2,
GGH, GINS1, GINS2, GLUL, GNG10, GTPBP8, HADH, HAT1, HBB, HMGB1, HMGB2, HMGB3, HMGN2, HMMR, HPF1, HS2ST1, HSD11B1, ICMT, ID4, IFRD2, IFT52, IGFBP2, IMPA2, INSIG1, ITGAE,
ITGB3BP, KIF15, KIF18A, KIF18B, KIF20A, KLHL23, KLRB1, KRCC1, LAGE3, LBR, LEPR, LIG1, LMNB1, LMO4, LSM2, LSM5, LTA4H, LYZ, MAD2L1, MAP2K6, MCM6, MDFIC, MED28, MIF, MMP12,
MNDA, MOCS2, MRPL20, MRPL42, MSMO1, NCAPD3, NDC80, NDN, NDUFB6, NEIL3, NEK2, NETO2, NMU, NR2F1, NRGN, NRN1, NSL1, NTS, NUCKS1, NUDT21, NUP37, NUSAP1, NXT1, OIP5, OLFM4,
PARPBP, PBK, PEX2, PIMREG, PLAC8, PLPBP, PLSCR4, POLE2, PPA2, PPP2R3C, PRDX2, PRDX4, PRIM1, PRKRA, PSIP1, PSRC1, PTGER3, PTTG1, RAB20, RACGAP1, RAD23B, RANBP1, RARRES1, RBM3, RBMX,
RBP1, RCN2, RMI1, RNASE6, RNASEH2A, RNF130, RNF138, RPA3, RPRD1A, RPS4Y1, RPS5, RUVBL1, SAXO6, SCAMP1, SCML1, SDC2, SDHAF3, SEC23A, SELENOF, SELL, SEPHS1, SET, SIVA1, SLC25A15, SLC27A5,
SLC35A5, SLC37A4, SLC4A4, SLC5A6, SNRPD2, SNRPG, SORD, SPC25, SPTSSA, SRGN, SRP9, SSBP2, SSX2IP, STEAP1, STMN1, STOML2, TAF9B, TCF21, TDP1, TEX30, TFDP1, TFPI, THAP12, THYN1, TMEM106B,
TMEM106C, TMEM126B, TMEM14B, TMEM158, TMEM38B, TMPO, TMSB15A, TMT1A, TMX1, TPGS2, TRMT5, TSPAN6, TYROBP, UBE2E3, UBE2S, USP1, VBP1, XK, YEATS4, ZNF32

Down-regulated or lower (244):
ABCA1 ABCC3 ABCG1 ABHD4 ABLIM1 ACSL1 ACTA1 ACTC1 AHNAK2 AK1 AKAP9 AKR1B1 AKR1C1 AKR1C2 ALAS1 AMIGO2 AMOTL2 APOD ARHGEF2 ASS1 ATF3 AZGP1 BIK BIN1 BTG2
C3 CAPN3 CARD10 CCL20 CCN2 CCN3 CD37 CDKN1A CEBPB CFB CHAC1 CKM CLIP2 COL9A2 CRYAB CTSA CTSD CUX1 CX3CR1 CXCL2 CYB5R1 DAB2 DDIT3 DDX3X DEPTOR
DIPK1A DNAJB2 DNAJC2 DOCK9 DST DUSP10 DUSP4 DUSP5 ECM1 EEF1A2 ELF4 EPB41L3 EPHA2 EPS8L2 EXT1 FHL2 FILIP1L FN1 FNDC3B FOSL1 FOSL2 FSTL3 FTH1 GADD45A GALNT2
GALNT7 GOLGB1 GPNMB GPRC5A GPRC5B GSDME GSTP1 HDLBP HECA HERPUD1 HMOX1 HOMER3 HSPA1A HSPA2 HSPA6 HSPA9 HSPB1 HSPB8 IER5 IFI27 IGF2R IGFBP6 IL1B IL32 IL6
INAVA INHBA INPP4B IRS2 ISG20 ITGA3 ITGAV ITGB4 JAG1 JUNB KLF6 KLHL24 KLHL41 KRT14 KRT17 KRT7 L1CAM LAMA3 LAMB1 LAMB3 LAMC2 LGALS3BP LRP10 MAP1LC3B MAP7
MAP7D1 MET MGLL MICAL1 MITF MLPH MVP MX1 MYBPC1 MYC MYH9 MYL1 MYL2 MYO6 MYOF NCOR2 NDRG1 NFE2L1 NPC1 NPIPA1 NRCAM NUPR1 OFD1 OLFML2A OPTN
OSBPL10 OSBPL2 OXTR P4HA2 PDE4DIP PDZK1IP1 PEG10 PELI1 PERP PFKFB3 PIEZO2 PIP PLA2G4C PLAAT3 PLK2 PLOD3 PLXNB2 POLD4 PPFIA1 PPP1R15A PPP1R3C PRSS23 PXDC1 PYCARD RAB9A
RABEP2 RBPMS RELB RFTN1 RHOF RND3 RRAGD RRBP1 RSRC2 RTN2 S100A11 SCGB2A1 SCGB2A2 SERPINB2 SERPINE1 SGK1 SIK1 SIRPA SLC2A6 SLC38A1 SLC7A5 SLN SLPI SMURF1 SPATA20
SPOCK1 SPRED2 SQSTM1 STAT6 STC2 STK26 SULT1C2 SUPV3L1 SWAP70 SYNM TACC2 TCTA TENT5A TFPI2 TGFBI TIPARP TM4SF1 TNFAIP3 TNFRSF10B TNFSF10 TNFSF9 TNIP1 TNNC1 TNNC2 TNS3
TPD52L1 TPM2 TRIB3 TRIP6 TTN TUBA4A TUFT1 TXNRD1 USP47 USP9X VAT1 VEGFA VNN1 WASL YTHDF1 ZC3H12A ZKSCAN1 ZMAT3 ZNF91
